Organism: Mus musculus
Source: Enrichr library Gene Perturbations from GEO
Set type: genes differentially expressed after knockdown, knockout, mutation or overexpression of the named gene
Resource: http://www.ncbi.nlm.nih.gov/geo/

Up-regulated or higher (238):
A530040E14Rik, Abca9, Abcd2, Acod1, Acta2, Adam19, Adgre5, Adra1a, Ahnak2, AI607873, Ampd3, Aoah, Arl5c, Armc6, As3mt, AW112010, BC002059, Bcl2a1a, Bcl2a1c, Bcl2a1d, Bgn, Bmpr1a, C1qtnf6, C1rb, C3,
C4b, Cacna1a, Cald1, Ccdc80, Ccl5, Ccl6, Ccl8, Ccn2, Ccr1, Ccr2, Ccr3, Ccr5, Cd200r4, Cd274, Cd300ld5, Cd38, Cd5l, Cd69, Cd74, Cdh11, Cfb, Ch25h, Chd9, Chil3, Ciapin1,
Clec2d, Clec4a1, Clec4a2, Clec4b1, Clec4n, Clec7a, Cmklr1, Cmpk2, Cnn3, Col1a1, Col1a2, Cp, Cpeb1, Csf1, Csf3r, Ctse, Cttn, Cybb, Cyp1b1, Cyp2j6, Cyria, Cysltr2, Dcn, Ddx60, Dst,
Ecm1, Efcab7, Enpp1, Ermardl2, Etl4, F9, Fabp3, Fabp7, Fam32a, Fbln2, Fcgr4, Fermt2, Fkbp9, Fpr1, Fstl1, Gab1, Gadd45b, Gbp11, Gbp2, Gbp4, Gm10759, Gm14461, Gm5150, Gm7609, Gpc4,
Gpr34, Gpr65, Gpx8, Grem1, Gstp1, Gvin-ps3, Gvin1, Gvin2, H2-Aa, H2-Ab1, H2-K2, H2-Q5, H2-Q6, H2-Q8, H2-T10, H2-T22, H2-T24, Has2, Hivep2, Homez, Ifi203, Ifi205, Ifi209, Ifi211, Ifi213,
Ifi44, Ifit1, Ifit2, Ifit3, Ifit3b, Igfbp7, Iigp1b, Iigp1c, Il18bp, Inhba, Irf7, Kdm5b, Klra2, Lacc1, Lcn2, Ldlr, LOC100038947, Lox, Loxl3, Ltf, Ly6a, Ly6c1, Mgst1, Mir103-2, Mirlet7c-1,
Mmp10, Mmp12, Mmp13, Mmp14, Mmp27, Mmp8, Ms4a4a, Ms4a4c, Ms4a6b, Ms4a6c, Ms4a6d, Mtus1, Mx1, Nedd4, Ngp, Nr1h3, Nxpe5, Oas2, Oasl1, Oasl2, Ocel1, Or2d2b, Or5v1b, P2ry10b, Pacrg,
Padi4, Pcsk1, Pde7b, Pdgfc, Pdpn, Phf11a, Phf11d, Pilrb1, Pla2g7, Plk2, Postn, Prr5l, Rab4a, Reps2, Rgs18, Rnf213, Rsad2, Rtp4, S100a8, S100a9, Saa3, Scarf1, Sdc2, Sema3c, Spic,
Serpine1, Serpinf1, Siglec1, Slamf7, Slc24a5, Slc40a1, Slc7a7, Slfn1, Slfn4, Smpdl3a, Snord37, Xdh, Sparc, Stat2, Tagln, Tasl2, Tcn2, Tgm2, Tgtp1, Thbs2, Timp1, Timp3, Tnc, Trim30a, Trim30d,
Triqk, Tspan6, Tuba3b, Usp18, Vasn, Vcan, Wdfy1, Wfdc17, Xaf1, Xlr, Zbp1, Zfp882, Zfp931

Down-regulated or lower (362):
Rad51c, Wdhd1, Kif18b, Slc43a3, Espl1, H4c11, Stk26, Asf1b, Dhfr, BC030867, Rpa2, Sgo2a, Timeless, Cenpk, Mars1, Cmc2, Eme1, Psat1, Pimreg, Ckap2l, Mcm7, Ezh2, H2ac18, E2f7, Wwc2,
Cdc23, H2bc3, Polh, Fanci, H4c4, H2bc14, Sack1d, Vaultrc5, Brip1, Erdr1x, Brca1, Chtf18, Shcbp1, Selenoh, Spc25, Sel1l3, Prr11, Paqr4, H3c11, Mybl1, Gclc, Cenpf, Cenpq, Ckap2, Ncapd3,
Cdc20, Acsbg1, Suv39h2, Mboat1, Gins3, H2bc8, Ska1, Chek1, Zfp709, H2ac7, Rps6ka5, Cytip, Iqgap3, Cdkn2d, Aurkb, Cdc25b, Atp2a3, Pask, Cdk1, Mcm4, Ccnf, Tfdp2, Fbxo5, Plk1, Srgap3,
Erbb3, Brca2, H3c2, Tonsl, H2bc6, Cenpe, H1f1, Rnu2-10, Lbr, Lmnb1, Tgfbi, Cdc45, Pclaf, Gmnn, Ttk, Uhrf1, H2ac23, Ptgs1, Rtel1, Cenpi, Dennd2c, Cep55, Cgas, Mtfr2, Trim59,
Pola1, Cep76, Cdca7, H2bc7, Tipin, Dut, Rad54l, Nid2, Gen1, Ccna2, Phf19, Kif22, Dnph1, Neil3, H2ac4, Hells, Cenpa, Phgdh, Aspm, Cip2a, Slbp, Pmf1, Snord35a, Plk4, Pmch,
Cenpl, Scyl3, H2bc23, Cdca3, Kif23, Rfc4, H2ac21, Pla2g4a, Cdc25c, Zdhhc2, HIST1H2AP, Dbf4, Dsn1, Col18a1, Kif14, Cbx5, Cdkn3, Rrm2, Dna2, H3c14, Tcf19, H2ac22, Ndc1, Dcstamp, Nsd2,
Spc24, 2610034B04Rik, Cd81, Rad51ap1, Zfp367, Mxd3, Nt5e, Kpna2, Prim1, Mms22l, Tedc1, Haus6, Cdc7, Ska2, Tmpo, Or10v9, Ccne2, Smc4, Rfc5, Ccnb1, Cdca2, Rfwd3, Cyp4f18, Mthfd1l, Ppbp,
H3c3, Trip13, Orc6, Hyls1, Tacc3, H4c2, Bub1b, Dlgap5, Gtse1, Mki67, Syce2, Troap, Bub1, Kif2c, Radx, Rrm1, H4c6, Mybl2, Lig1, Neurl1b, Ndc80, Cenph, Tk1, Depdc1a, Knl1,
Fbxo11, Ncaph, A730008H23Rik, Mis18bp1, Trim37, H2bc18, Nuf2, Kif15, Golm1, Cks1b, Haus5, Mad2l1, Cit, H3c8, Diaph3, Ska3, Spag5, Bst2, Igf2bp3, Traf3ip3, H1f4, Plxdc2, Tubb4b, Slc7a5, Tube1,
Ncapg2, Mbnl3, Fanca, Hmgn2, Kntc1, Pole, Hmgb3, Nek2, E2f2, 4930579G24Rik, Exo1, Nusap1, Dtl, Rangap1, Atad2, Top2a, Cenpp, Melk, Tex52, Fsd1l, Mns1, Efcab11, Ticrr, B3gnt3, Nptx1,
Clspn, Stmn1, 3830403N18Rik, Lmnb2, Cdca8, Incenp, Jpt2, H2bc9, H4c1, Ncapd2, Sgo1, Ctla2a, Ect2, Fancb, Knstrn, Birc5, Mastl, Cenpn, Emp2, Cks2, Hmgb2, Haao, Rad51, E2f8, Pbk,
H2ax, H3c10, H2ac19, Kif20b, Atad5, Lpcat2, G2e3, H2ac15, Cep72, D17H6S56E-5, Cdc6, Uck2, Sh2d1b1, Tpx2, Arhgef39, Tyms, Ube2c, Mcm10, Slfn8, Depdc1b, Chaf1a, Racgap1, Nmral1, Nes, Trmt13,
H3c15, Ccnb2, Cenpm, Dnajc9, Poc1a, Bora, Cdca5, Prrg4, Rab27a, Ccne1, H4c8, Gins1, H1f5, Lsm2, Kif18a, Prc1, Kif11, Wee1, Zcwpw1, Cx3cr1, H4c16, Mtbp, Donson, Gpsm2, H2az2,
Polq, Clhc1, 6430706D22Rik, Fignl1, Jade1, H4c14, Gm11545, Lrr1, H4c12, Mcm5, Esco2, Wdr76, H4c3, Il18rap, Cdc25a, Rad54b, Endod1, Ddias, Cdkn2c, Anln, Smc2, Fancd2, Nemp1, Ncapg, H3c6,
Nsl1, Hmmr, Bard1, Ercc6l, Stil, Haus4, Orc1, Aurka, Mcm2, Rcc1, Kif24, Mcm3

Set: Nod2 KO mouse GSE37179 sample 1122
Study: GSE37179
